BRD-A04308630_-666_A375_6.0_h_10.0_um
Homo sapiens, Harmonizome dataset LINCS L1000 CMAP Signatures of Differentially Expressed Genes for Small Molecules

Set type: small molecule perturbation
Association: gene-small molecule associations by differential expression of gene following small molecule perturbation
Measurement: gene expression by L1000 assay

Increased expression (25):
1060P11.3, AKR1C3, APOB, CASP8, CCL20, CD74, CDC14B, CLDND1, GJA1, GLRX, HBE1, HLA-DQA1, IFI30, IFNGR1, LCN2, LPAR6, PTP4A1, RAB31, RGS2, S100A12, SGK1, SYNGR3, TSPAN7, UBE2A, XIST

Decreased expression (11):
EIF5A, FKSG49, HOXC6, MGP, MYH11, NRN1, RPL37A, RPL38, RPS11, SRPX, ZNF160
